Organism: Homo sapiens
Source: Enrichr library RNAseq Automatic GEO Signatures Human
Set type: genes differentially expressed between conditions of a GEO RNA-seq study

Up-regulated or higher (250):
EVA1C, GSTM3, BIRC7, MELTF, TNFRSF1B, TRAF7, S1PR5, L3MBTL1, TBX1, SNCA, COMMD2, ATAD3C, SGSM3, ELF5, MAST3, CACNA1H, PNCK, RADIL, SORL1, IQGAP2, B4GALNT4, ATP2A3, POMGNT1, CCDC50, ACP5,
CHSY3, TBC1D2, PMF1, SELENBP1, OXLD1, DCHS2, KCNMB4, EIF2B5, ARMC9, MAP4K2, MAGOH, CNTN5, COL6A1, LFNG, LRRC40, ALDH3B2, PRKAG2, ANKRD13C-DT, PDZD4, ANO9, PADI2, GALNT12, SNHG28, U2SURP, RHBDL1,
TNFAIP2, RNF7, REEP6, ADSS2, TFDP2, RGS11, FBXO4, SLC50A1, PLAAT4, MICALL2, FAAP20, IGSF8, CARD16, PLK2, MALRD1, BOK, LRP2, PIAS3, CD83, EMC1, ADAM12, METRN, KCNH2, PGPEP1, DCST1,
VWA5A, GBP3, ALX4, C1R, PIK3CB, MAP3K6, SLX9, DNAH5, PRAME, PGM1, SNX8, AGPAT4, INTS1, SUSD2, TNS3, VIT, NFE2L3, COPB2, RP5-1187M17.10, CCL2, FOXB1, CASP10, AS3MT, ALG1L13P, BIK,
F7, FPGS, GSDMC, PLAC8, PLEKHN1, RNH1, GRB14, HHIPL1, TSPO, CASP1, MRC2, FKBP10, NES, TLL1, BMP8B, ASIC3, DHX58, SDR16C5, KCP, PLXND1, MCAM, MME, ENG, GAA, NUDT16,
WWC3, RFX5, BMP7, CPNE7, SERBP1, ST6GAL1, PTK6, CCDC88B, C2CD2, DEDD, LGALS9, RNF182, CORO2A, IL13RA1, UNKL, UNC13A, SEPTIN6, SLC67A1, GJA1, MFGE8, ARHGEF19, LAMC2, N4BP3, IL27RA, SLC7A8,
P3H4, RIMS3, FMNL1, RPL37, SORCS2, KNDC1, AMER2, AC009133.22, FZD10, MFN1, ALDOC, PYGL, SH3BP2, MSRB1, NDUFB4, GPR153, NRBP2, NREP, RP11-43F13.1, DNER, HOXB3, PRDX1, PGGHG, IFNAR2, SLC2A1,
BEGAIN, PCCB, ALPI, HOXB8, CLDND1, MSN, NPEPL1, COL18A1, PPP2R3B, CHRND, ASIC1, COL3A1, IFIT1, BAIAP3, FCHO1, CLMP, CRYZ, KITLG, TUBB4A, ASB9, CNN3, RPS6KA2, GMPS, PAQR5, TMEM265,
CSF3R, CAPN6, MCF2L, MLXIPL, RNF213, CAND2, TTLL1, FAM162A, MYO1B, WLS, SPP1, ADAM8, PTPRS, ALPK2, TNIK, COL15A1, GNAZ, ENTPD8, QPRT, MSLN, FDPS, SLC29A4, CRABP1, ABCB7, DLX4,
PRDX6, GGT1, GAPDHP72, SMARCD3, IGFBP5, RYK, PLAAT3, KIF3C, SLC1A1, CEP70, KYAT3, UCHL1, SEMA3A, CAMKK1, PPP2R2B, HK1, UCK2, ESPN, ITLN1, ERI3, TFEB, TM4SF1, DUSP8, NIT2, SIPA1

Down-regulated or lower (250):
RPRM, SLC20A1, CCNT2, CNTNAP4, DNAJA2, DIDO1, FAHD1, NPIPB6, CAPN7, GALNT13, ATP6V1H, MGAT5, ARID4A, TMEM131, TP53INP2, MON1B, CES2, REST, CDC14A, ABHD17AP4, DPY19L3, RP11-252A24.2, ZNF439, HERPUD1, LPP,
ZFP30, TMEM87B, DIAPH3, FBXL3, POFUT1, BICD1, COL5A3, AAR2, TMEM185B, ZNF304, ARL8B, ANOS1, ZNF480, CFAP20, AJAP1, TSPYL1, CMAHP, TRPV6, BMP5, SNX29P1, SLC9A3P2, ADO, TOMM40, CDK19, HADHAP1,
C1QTNF9B, DDX28, ZNF701, RPRD1B, EID2, ZNF175, KLHL9, RBM39, ZNF778, ANKRD31, LMBRD1, BEX2, PGBD5, MKRN3, ZNF137P, ZNF765, POLR3F, PRICKLE1, PLAGL2, FERRY3, FAM91A1, RALY, RASGEF1B, ZNF436, KIF3B,
SMPD4P1, SPECC1L, BMI1, ANKRD10, DDX19A, TOGARAM1, THAP5, CAB39, PHLDA1, ADIPOR2, CERT1, URI1, ZNF112, YTHDF3, WWP2, TXNDC9, NETO2, SPTLC1, TMEM127, AKAP10, CEP104, FAM218A, SLCO4A1, ZXDA, TOR1AIP1,
CDYL2, TMEM231, ZBTB6, LNPK, TENT4B, TOB2, ARAP2, SMC5, MTMR10, NEK4, RNF14, ZNF793, ZNF586, ARL14EP, ZNF28, CMTR2, IRX5, KCNQ5, THBS1, CLEC3A, PDPR, CDK17, PLCL2, UQCC3, ANGEL2,
RRN3, PCDH11Y, FZD6, NIP7, TENM2, TMEM198, ZNF548, WASF3, ZNF525, ARHGAP5, SPOPL, GRWD1, CENPBD1P, ZNF776, CCDC97, SHCBP1, CTC-295J13.3, MANEAL, IGF2BP1, FAM13B, LARP4, KAZALD1, POLR2C, RORA, NFIB,
RAB3GAP1, LYSMD3, R3HDM1, TSPYL4, TMED5, ZSCAN5A, ZFP36, PCDHA11, TGFBRAP1, DHX34, HM13, MSANTD4, RP11-176H8.1, NFAT5, NID2, CKAP2L, AZIN1, CDK14, ZC3H8, NBPF5P, TMEM43, CDHR2, SLC30A7, EPHA4, PHF20L1,
WWOX, ATOSA, TP53RK, ZNF551, CBFB, SNTB2, DHX35, CCDC93, PVR, ZC3H12C, SOX9, MGAT2, MCM9, SAE1, MOCS3, SMPD4, PTPN21, RNMT, BEND3P1, MFSD8, ZNF529, ZNF324, PCDHA12, DSG1, BRD7,
TMX3, ANAPC1, RAD52, ZNF841, FOXO1, RP5-850E9.3, RUFY2, TMEM267, RFWD3, KANSL3, MED29, UBXN4, NT5C2, MRPS31P5, ALDH1L1, TRPS1, WDR47, RDH13, TMEM208, CKAP2, VPS36, ERCC6L, ZNF160, ZNF677, ZNF814,
GABRG2, PDE12, FOXP2, C2orf69, CPEB4, PPFIA3, IMP4, EIF2AK3, ALK, FOXO3, STARD7, ID1, MCM6, LSM14A, TENT5A, PABIR1, ZNF367, TMEM80, TSLIG2, ZNF319, RP11-807H22.6, EFCAB6, SHOC2, BCL2L11, HACD3

Gene list: Magohb Knockdown Magoh-Deleted Non-Deleted GSE113848 1
Study: GSE113848
